# BRD-K29802952

Organism: Homo sapiens
Source: Harmonizome dataset LINCS L1000 CMAP Chemical Perturbation Consensus Signatures
Set type: small molecule perturbation
Association: gene-small molecule associations by differential expression of gene following small molecule perturbation
Measurement: gene expression by L1000 assay

Increased expression (205):
HEG1, TENM4, UST, CPLANE1, FIG4, HLA-DPA1, RBM47, LINC01963, MYH10, DOCK9, ZNF239, MYOF, ATP2B4, STX4, SOAT1, HLA-DMA, USP24, NUP205, LRIG1, SFTPD, STAC, CLIP1, ORC2, HLCS, VPS13D,
LAMP3, FOLR1, ANOS1, NOTCH3, DLG5, DENND2B, ARMCX2, HLA-DQA1, AHCYL2, DUOX1, SLC9A7, SOCS1, NPEPPS, U2SURP, DMD, PHF3, LTBP2, POGK, ZNF43, HLA-DRA, GRIA2, PPME1, MORC4, PPP1R13L, PARD3,
LPAR3, ACKR2, PEX6, TRIM16, PGLS, CFAP74, PBX2P1, MUC1, UBL3, DEPP1, SERPINB1, CLN3, NR3C2, ASAP3, FNDC3B, SERPINB3, EXD2, PRKCI, TRAF3IP2, GLRB, CD207, PPFIBP2, ASTN2, SORBS2, SSPN,
PFKP, CYFIP1, ALDH18A1, PLP2, CELSR1, CAPG, BMPR1A, SLAMF1, OLFML2A, ZSCAN18, LINC01278, BCAR3, LIMCH1, TESMIN, AKR1B1, BMPR1B, TMEM43, MAGI2, SGMS1, SIPA1L3, CFAP44, DDX60, LUZP2, ZNF783, LMO7,
FHL3, HLA-DMB, HNRNPU, HTATIP2, BCL11A, RIPK2, CNKSR1, CD86, OR52A1, NF1, RRAD, PIP4K2B, TLR5, VPS13B, TRIO, VEGFA, GALC, ZNF85, COPB2, ZFP2, MAGEA4, ACACA, IGBP1, MCF2L, AQP4,
PDCD6IP, BBS1, CEACAM6, HLA-DQB2, KTN1, CLNS1A, ATP2C2, COXFA4L2, ROR1, PMP2, CSNK2A1, ACLY, TCEAL4, SQSTM1, FOXE1, CWC25, ZNF93, FAM168A, KANK2, TBX6, SSRP1, EPOR, PABPC1, MAGEA10, MCOLN3,
APLP2, MDN1, PRB4, PKM, ERO1A, UCP2, DEPTOR, FTSJ1, SFTPB, FLOT1, SNX24, CDK2, TADA2A, HK2, PGD, CD33, CEP68, KIF13A, BCLAF1, TCEA1, ZNF274, ZCCHC2, NPAS3, ADCY7, PLCE1,
SIPA1L1, ALDH5A1, OGFRL1, CNN3, SLC25A36, RPN2, ATRN, NKX2-1, SSB, CD74, SMARCAL1, EHBP1, ABCA3, ZNF83, OBSL1, CER1, COL4A1, CYBB, MBIP, PHLPP1, PTPRF, NCOA1, DOCK1, LXN, RASGRP1,
AP1M2, SFTPA2, PHF11, PKD1P1, GNAQ

Decreased expression (306):
CYP4F2, AFM, AMBP, ATXN7L1, ALB, HSD11B1, ORM1, SERPINA4, G6PC1, GLYAT, PAH, CNMD, HAO2, NAT8B, PRM2, CFHR5, OSBPL2, RPLP1, ACACB, LGI2, YPEL1, NENF, KNG1, PLG, OGDHL,
FAABTP, CUX2, ERVMER34-1, PTH1R, NHERF4, PROC, HOXC5, AGXT, APCS, TACO1, CPN2, GCKR, PRM1, SLC2A2, PIPOX, ASGR1, UGT2B4, SLC25A30, FABP1, AQP9, APOH, ZGPAT, ZP2, CD8B, MRPS31,
ALG5, ASIP, NDUFB8, ITIH1, FKBP14, SLC12A1, CCIN, GABRA2, SLC34A1, MYO16, OPRD1, XPNPEP2, NRG1, HGFAC, ANPEP, ALDOB, FTCD, UGT2B15, FGL1, HAAO, MLXIPL, CHPF, SLC2A8, SPAG11B, FAM153A,
ALDH4A1, RNF185, CNTN1, ETNK2, RPS15, SLC5A2, KIAA1614, F11, SERPINC1, A1CF, APOM, COL4A6, SEC61B, NR1I3, MTTP, RPSA, PCK1, TMPRSS6, ANKRD7, HPD, MRPL41, TRAPPC8, ELOVL6, ADM2, APOC3,
CRYAA, PDIA2, F9, BAAT, SERPINA7, THRB, HAO1, RPS15A, PARPBP, IL18BP, ATP5F1E, POP4, IL16, ATP5F1D, ALDH8A1, BUD23, NXF3, KCNQ2, CPB2, PRLH, ECE2, ELAC2, PPFIA3, MST1, FNDC4,
ACTL7A, DKK2, CRYBB1, SLC15A1, ARR3, CYP4A11, CETN3, TWF2, KHK, ITIH2, BHMT2, ABCG5, GUK1, CXCL6, PMFBP1, CHRNA10, NPY5R, SOX3, TEX14, ZNF721, SHCBP1L, PCGF3, TUBB4A, BMP5, LMTK1,
EGR4, SPINT3, LOC283683, IGFLR1, PRKACB, MAT1A, HPR, TUBA1C, ICAM5, CLDN14, G0S2, EMILIN1, RPS14, TTR, TSSK2, CLDN11, ARHGAP4, ANXA13, NDST3, PCDHB8, SPC25, SHMT1, DUT, CYTH4, HOXD9,
TAF13, ARHGAP28, PARD6A, VNN1, DMRT1, TXNL4B, POLR2J4, DUSP21, F2, PMM2, PRKCB, PMCH, PBLD, SYT1, CYP2C8, FGB, SFT2D2, FAM76A, U2AF1, H1-0, SYNGR4, GP9, NTSR1, SERPINA5, HUS1,
C8G, CRP, EIF4E2, CCDC9, RPL30, SERPINF2, CAMKV, AKR1D1, PON1, PRND, ACR, COL17A1, LGMN, NSG1, LPA, C8B, MYD88, TCP11, NOS2, SIL1, USP29, SLC66A2, IP6K1, SS18L1, F10,
LRPAP1, CEP63, PENK, PCDHGC3, PPP1R16B, SNAP29, F13B, FZR1, OPRPN, PROX1, ZWILCH, ACKR1, APOB, TIAM2, LRRC19, KCNMB2, APOA1, HAGH, ANKRD2, NAALAD2, ELSPBP1, SLC38A4, STMN1, ARVCF, GPD1,
ATF5, ABHD10, DEFB126, CCDC177, SLC22A6, COX4I1, PTGDS, SPINK2, AGGF1, LMAN2, MRPL46, GADD45A, HOXA1, PKD2L2, CEND1, HYAL1, CYP7A1, SELE, CSF3, MRPL20, ADGRG2, FKBP6, LIPC, ANGPT4, C2orf72,
RPLP0, ZNF391, KANSL3, PCCA, PIGL, DDN, C6, MLNR, OXCT2, AKR7A3, MMP10, GALNT11, STK10, TXNL4A, TIMM17A, FBP1, CFHR4, BRSK2, MC4R, CFHR2, TREX2, GFOD1, HNF4A, RASL11B, GIPC2,
TFR2, MEOX1, TMBIM4, FMO1, H4C1, CXCR2
